Organism: Homo sapiens
Source: Enrichr library HDSigDB Human 2021
Set type: gene signatures collected for Huntington's disease research
Resource: https://www.hdinhd.org/

Genes (1798):
AATF, ABCA17P, ABCA7, ABCA8, ABCB6, ABCD4, ABHD1, ABHD3, ABHD6, ABLIM2, ABR, ACAA1, ACAA2, ACOT11, ACOT7, ACOT9, ACOX3, ACSBG1, ACSL3, ACSL6, ACSS1, ACSS2, ACTA1, ACTR1B, ACVR1C,
ACY3, ADA, ADAM23, ADAM33, ADAM8, ADAMTS13, ADAMTS20, ADAMTSL2, ADARB1, ADCY2, ADCYAP1, ADGRB1, ADGRB3, ADGRG2, ADHFE1, ADNP, ADSS2, AFAP1L1, AFF4, AFMID, AGA, AGMAT, AGT, AHCYL1, AIFM3,
AIM2, AK2, AK5, AK8, AKAP5, AKT2, ALAD, ALDH1L1, ALDH1L2, ALDH3B2, ALDH7A1, ALDOC, ALG9, ALLC, ALOX12B, AMBRA1, AMFR, AMT, AMY1A, AMY1B, AMY1C, AMY2A, AMY2B, ANAPC1, ANAPC2,
ANAPC5, ANGPTL2, ANKFY1, ANKRD13A, ANKRD13B, ANKRD23, ANKRD27, ANKRD35, ANKRD44, ANKRD63, ANLN, ANTXR2, ANXA5, AP1G2, AP1S1, APLN, APOD, APOE, APOL1, APOL2, APOL3, APOL4, APOLD1, AQP1, ARFGAP3,
ARHGAP10, ARHGAP17, ARHGAP33, ARHGAP4, ARHGEF10, ARHGEF15, ARHGEF25, ARHGEF39, ARL4C, ARL5C, ARMCX1, ARMCX4, ARMCX5, ARMCX5-GPRASP2, ARPP19, ARPP21, ARR3, ARSB, ASL, ASPG, ASPNAT, ASPRV1, ASRGL1, ASTN1, ASXL3,
ATAD2, ATAD2B, ATAT1, ATF6, ATG12, ATG2B, ATG9A, ATG9B, ATP10B, ATP1A1, ATP1A2, ATP1B2, ATP2A2, ATP2B2, ATP6V1C2, ATXN1L, ATXN7L1, AVL9, AVP, B4GALT5, B4GAT1, BAALC, BAG1, BAG2, BAIAP2,
BAP1, BATF3, BAZ1A, BBLN, BBX, BCAN, BCKDHB, BCL2L11, BEAN1, BEX4, BFSP1, BMP1, BNIP5, BOK, BORA, BPIFB4, BRIP1, BRK1, BRMS1, BTBD10, BTBD17, BTF3, BUB1B-PAK6, BUB3, C2CD4C,
C4A, C4B, C4B_2, C7, CA10, CA11, CA12, CA2, CA3, CAB39L, CABLES2, CABP1, CABP7, CACNG3, CACNG6, CAD, CADM3, CADPS, CALM1, CALM2, CALM3, CALML4, CAMK2A, CAMK2B, CAMK2N1,
CAMKK1, CAMKK2, CAMKV, CAMTA2, CAP2, CAPN10, CAPN5, CARHSP1, CARTPT, CASQ1, CAT, CATIP, CATSPERG, CAV2, CAVIN1, CAVIN3, CBLB, CBR3, CBX4, CBX8, CCDC136, CCDC163, CCDC183, CCDC24, CCDC27,
CCDC28B, CCDC3, CCDC74A, CCDC74B, CCDC85A, CCKBR, CCL27, CCN2, CCNG1, CCNL1, CCT3, CD164L2, CD200, CD300LG, CD302, CD4, CD55, CD59, CD6, CD63, CDC34, CDC45, CDH10, CDH15, CDH18,
CDH2, CDH22, CDH24, CDH3, CDH4, CDK16, CDK5R1, CDKL3, CDKN1C, CDPF1, CDYL, CENPL, CENPW, CEP120, CEP135, CEP152, CEP164, CEP170, CEROX1, CERT1, CFAP206, CFAP300, CFAP53, CFAP57, CFAP69,
CFAP92, CFP, CHD3, CHDH, CHGA, CHGB, CHI3L1, CHIA, CHL1, CHM, CHML, CHN1, CHRM1, CHRM3, CHRNA10, CHRNA4, CHRNB2, CHST1, CHST11, CHTF18, CHUK, CIAO3, CIDEA, CILK1, CIMAP3,
CINP, CITED2, CIZ1, CKB, CLCN1, CLCN3, CLCN6, CLDN14, CLEC11A, CLEC18A, CLEC18B, CLEC18C, CLIC6, CLIP3, CLK3, CLPB, CLU, CLVS2, CMBL, CNGA2, CNNM3, CNPY3, CNTFR, CNTN6, COA8,
COCH, COG1, COG5, COL12A1, COL13A1, COL15A1, COL17A1, COL20A1, COL5A3, COL6A2, COL8A2, COPS7B, COQ8B, CORO1C, CORO7, CPE, CPLX2, CPLX3, CPNE2, CPNE5, CPNE8, CPNE9, CPOX, CR1, CR1L,
CRACD, CRACDL, CRELD1, CRHBP, CRHR1, CRHR2, CRIP2, CRMP1, CRYBB3, CSDC2, CSF1, CSMD3, CSRNP3, CST3, CTDP1, CTPS1, CTXN1, CTXN3, CTXND1, CUL4A, CWC25, CX3CL1, CXCL14, CXXC4, CXXC5,
CYB5R2, CYBC1, CYGB, CYP11A1, CYP27A1, CYP2D6, CYP2D7, CYP2G1P, CYP2J2, CYP46A1, CYP4F11, CYP4F12, CYP4F2, CYP4F3, CYP4X1, CYRIA, DAB1, DACT1, DAGLA, DAGLB, DAPK2, DAZAP2, DBNDD1, DBP, DBX2,
DCBLD2, DCC, DCDC2, DCDC2B, DCDC2C, DCLK1, DCLK2, DCXR, DDAH1, DDB1, DDHD1, DDIT3, DDIT4L, DDN, DDX21, DDX25, DDX3X, DDX3Y, DDX5, DEF8, DENND1A, DENND3, DENND4A, DENND5A, DEPP1,
DESI1, DGAT2L6, DGKA, DGKB, DGKD, DGKE, DGKZ, DHCR7, DHRS1, DHRS3, DHX57, DIO3, DIRAS2, DISP2, DKKL1, DLEC1, DLG4, DLGAP1, DLX4, DMP1, DMPK, DMRT2, DMTF1, DNAI1, DNAI4,
DNAJC10, DNAJC14, DNAJC21, DNAJC27, DNAJC6, DNASE1L1, DNASE1L2, DNM1L, DOC2A, DOC2GP, DOCK9, DOK3, DOP1A, DPP10, DPY19L1, DPYSL3, DPYSL5, DRC11L, DRC3, DRC4, DRC7, DUBR, DUSP13B, DUSP14, DUSP18,
DUSP7, E2F3, ECHDC2, ECRG4, EDA2R, EDEM1, EDIL3, EDNRB, EEF2KMT, EFHC2, EFHD1, EFHD2, EFNB2, EGLN1, EHBP1, EIPR1, ELAC1, ELAVL3, ELL3, ELOA, ELOVL1, ELOVL7, EMC3, EMD, EMILIN2,
EML1, EN2, ENC1, ENKUR, ENO2, ENPP4, ENPP6, ENTPD2, EPC1, EPHA10, EPHX1, EPHX2, EPM2A, EPOP, EPOR, EPS8, EPS8L2, ERAP1, ERBB2, ERC2, ERCC3, ERCC5, ERFE, ERN2, ESPNL,
ETNK2, EVA1A, EVC, EVC2, EVI2A, EWSR1, EXD1, EXOC2, EXTL1, EYA4, FADS1, FADS2, FAH, FAHD1, FAHD2A, FAHD2B, FAM107A, FAM117B, FAM120C, FAM124A, FAM131A, FAM13B, FAM149A, FAM163A, FAM163B,
FAM174C, FAM184B, FAM219B, FAM43A, FAM53C, FAM81A, FAM86B1, FAM86B2, FANCC, FANCD2, FANCG, FARP1, FAT4, FBXL5, FBXO21, FBXW7, FBXW8, FCHO1, FDFT1, FECH, FEM1A, FERMT2, FGD3, FGF1, FGF10,
FGF9, FGFR1OP2, FGFR3, FGFR4, FGFRL1, FHIP1A, FHL1, FHL2, FIBIN, FJX1, FKBP14, FKBP1B, FLII, FLNC, FLOT1, FLOT2, FNDC3B, FNIP2, FOLH1, FOLH1B, FOXJ1, FOXM1, FOXO4, FPGT, FRY,
FRZB, FSBP, FST, FTSJ3, FUNDC2, FUS, FUT8, FUT9, FXYD1, FXYD5, FZD10, FZD10-AS1, GAB2, GAB4, GABBR1, GABRD, GAD1, GAK, GAL3ST3, GALNT1, GALNT13, GALNT6, GANC, GAPDH, GART,
GCLC, GCNT4, GDI1, GDPD5, GFRA2, GFY, GGA2, GHR, GID4, GJA1, GJB1, GLB1L2, GLDC, GLRA3, GLRX2, GLT8D2, GLUL, GM2A, GNAL, GNE, GNG11, GNG12, GNG3, GNG4, GNL3L,
GNPTAB, GNS, GOLM1, GOLT1A, GOSR1, GOSR2, GOT1, GPATCH2L, GPCPD1, GPD1, GPD1L, GPI, GPKOW, GPM6B, GPR153, GPR37L1, GPR83, GPR85, GPRASP1, GPRASP2, GPX6, GRAMD2B, GRB14, GRIA3, GRID2,
GRIN2C, GRK4, GRK6, GRM3, GRM4, GSG1L, GSTA1, GSTA2, GSTA3, GSTA5, GSTM1, GSTM2, GSTM3, GSTM5, GSX1, GUCY1A1, GUCY2GP, H2AZ2, H2BC10, H2BC11, H2BC21, H2BC4, H2BC5, H2BC6, H2BC7,
H2BC8, HABP4, HACE1, HAPLN1, HAPLN4, HAUS3, HBP1, HCN3, HDAC11, HDDC3, HEMK1, HERC6, HEY1, HGSNAT, HHATL, HHIP, HIGD1A, HIPK4, HIRA, HJV, HLF, HMG20A, HNRNPH2, HNRNPL, HOOK2,
HOPX, HP1BP3, HPCAL1, HPDL, HPGD, HPN, HRAS, HRH3, HRK, HSDL1, HSP90AB1, HSP90AB3P, HSPA13, HSPA1A, HSPA1B, HSPA8, HSPB3, HTR5A, HTRA1, HTT, IAH1, IDH2, IFIT2, IFIT3, IGFBP2,
IGFBP4, IGFN1, IGSF10, IGSF11, IGSF9, IGSF9B, IL10RB, IL11RA, IL12RB1, IL17RB, IL33, ILRUN, INF2, INHBA, INPP1, INPPL1, INSL5, INSM1, INTS7, IPCEF1, IPO13, IQCJ-SCHIP1, IRF7, IRGM, ISCA1,
ISLR2, ISOC2, ISY1, ISY1-RAB43, ISYNA1, ITGA10, ITGA11, ITGA9, ITGAM, ITIH3, ITK, ITPA, ITPKA, ITPKB, ITPRID1, JAKMIP1, JAKMIP3, JDP2, JMJD7-PLA2G4B, JPH4, JSRP1, KALRN, KASH5, KBTBD7, KCNA1,
KCNC1, KCNC3, KCNE5, KCNG2, KCNH3, KCNH4, KCNIP2, KCNIP3, KCNJ10, KCNJ13, KCNJ5, KCNJ9, KCNK1, KCNK13, KCNK4, KCNQ1OT1, KCNQ5, KCNS2, KCNV1, KCTD1, KCTD15, KCTD17, KCTD4, KCTD6, KIAA0513,
KIAA0825, KIAA1328, KIAA1671, KIDINS220, KIF11, KIF16B, KIF17, KIF1A, KIF22, KIF5C, KISS1, KISS1R, KIZ, KL, KLC1, KLF3, KLHDC7A, KLHL1, KLHL17, KLHL5, KMT5B, KPTN, KRT1, KRT18, KRT2,
KRT8, L1CAM, LAD1, LAMA2, LAMA4, LAMP5, LANCL1, LARGE1, LATS2, LBHD2, LBP, LCAT, LCP1, LCTL, LDHB, LDHD, LEMD1, LETM2, LGALS8, LGI4, LIMD2, LIMK2, LIN28B, LIN7B, LINC02210-CRHR1,
LINGO1, LINGO3, LIPG, LIX1, LLGL2, LMBR1L, LMO1, LMO4, LONRF2, LPL, LRATD1, LRIG1, LRIG2, LRP1B, LRRC32, LRRC74B, LRRN3, LRTM2, LUZP2, LXN, LY6D, LY6E, LYNX1, LYNX1-SLURP2, LYRM7,
MACIR, MAF, MAF1, MAGED2, MAGEE1, MAMLD1, MAN1B1, MAN1C1, MAOA, MAP4K4, MAP6D1, MAPK12, MAPK4, MAPK6, MAPK8IP2, MARCHF8, MARCKS, MAS1, MASP1, MAST1, MAT2B, MATN2, MCTP1, MCTP2, MCTS1,
MDFIC2, MDGA1, MECP2, MED23, MED9, MEGF11, MEI1, MEIS1, MELK, MET, METRN, METRNL, METTL17, MFAP3L, MFGE8, MFSD6, MGLL, MICOS10-NBL1, MID2, MIEN1, MIGA1, MIR100HG, MIR124-1HG, MIR22HG, MLH3,
MMAB, MMD2, MME, MMP15, MMP17, MMS22L, MOB3B, MORF4L1, MOXD1, MPP4, MRI1, MRPS14, MS4A1, MSANTD1, MSH2, MSLNL, MST1, MST1L, MT3, MTDH, MTERF1, MTHFS, MTPN, MTRFR, MTSS2,
MTURN, MX1, MX2, MXRA7, MYBL1, MYBPC1, MYBPC3, MYH1, MYH2, MYH4, MYH6, MYH7, MYL4, MYL6B, MYLK3, MYNN, MYO16, MYO1A, MYO1C, MYO1E, MYOD1, MYORG, MYT1, N4BP2L1, NAGK,
NALCN, NAP1L3, NAPA, NARF, NAT8, NAT8B, NBEA, NBL1, NCALD, NCAN, NCBP2AS2, NCOA1, NCOA2, NCOA6, NCS1, NDE1, NDRG2, NDRG3, NECAB2, NECAB3, NEFM, NELL1, NELL2, NEO1, NET1,
NEU2, NF1, NFE2L3, NFXL1, NFYA, NGEF, NIBAN1, NIBAN3, NIF3L1, NIPAL3, NLK, NLRC3, NLRP6, NMB, NOL11, NOP14, NOPCHAP1, NOS1AP, NPAT, NPBWR1, NPC1, NPHP1, NPL, NPLOC4, NPTN,
NPTX2, NPY, NPY5R, NRGN, NRN1, NRN1L, NRSN1, NRXN3, NSDHL, NTNG2, NTRK3, NTSR1, NTSR2, NUDCD3, NUDT3, NUDT4, NUDT7, NUP133, NUP93, NUPR1, NUTF2, NXN, OAF, OBSCN, OCM,
OCM2, ODAD3, ODAD4, ODC1, ODF4, OGA, OLFM1, ONECUT1, ONECUT2, OOEP, OPRK1, OPTN, OR4D1, OR51E2, OSBPL5, OSCAR, OTOF, OTOP2, OTUD7B, OXSR1, P4HA3, PABIR2, PAFAH1B3, PAGR1, PAK1,
PAK2, PAK6, PALLD, PAPLN, PAQR7, PARP12, PARP4, PARVA, PASK, PAX2, PAXIP1, PBLD, PCDH10, PCDH11X, PCDH11Y, PCDH15, PCDHA7, PCDHA9, PCDHB3, PCDHB5, PCDHGA10, PCDHGA11, PCDHGA9, PCDHGB2, PCDHGB6,
PCDHGB7, PCED1A, PCNX1, PCNX4, PCP4L1, PCSK2, PCSK9, PCYT1B, PDE1C, PDE7B, PDE8A, PDE8B, PDIA5, PDP1, PDZRN4, PEG13, PENK, PER3, PFKL, PFKM, PGAM2, PGBD5, PHC1, PHF1, PHF2,
PHF20, PHF3, PHKG1, PHLDA3, PHTF1, PHYHIP, PIK3CD, PIM1, PIN1, PIP5K1B, PIP5KL1, PITPNC1, PITPNM2, PIWIL2, PKD1L3, PKD2, PKD2L1, PKHD1L1, PKIG, PKNOX2, PKP1, PLA2G4B, PLA2G5, PLA2G7, PLAGL2,
PLB1, PLCB1, PLD2, PLD3, PLEKHA2, PLEKHG4, PLEKHM3, PLEKHN1, PLEKHO1, PLEKHO2, PLK5, PLPP2, PLPP3, PLPP6, PLTP, PLXNB3, PLXND1, PMEPA1, PML, PNKD, PNMA3, POFUT1, POGZ, POLA2, POLE,
POLN, POLR2A, POLR3B, POP5, POU2F2, POU4F1, PPEF1, PPM1H, PPME1, PPP1R14C, PPP1R15A, PPP1R1A, PPP1R1B, PPP1R36, PPP1R37, PPP1R9B, PPP3CA, PPP3R1, PPP4R4, PPP6R1, PRADC1, PRCD, PRDM8, PRDX5, PRDX6,
PRELP, PRICKLE3, PRKAA1, PRKACB, PRKAR1B, PRKCA, PRKCB, PRKCE, PRKDC, PRKG2, PRLR, PRMT8, PRPF40A, PRPS1, PRPSAP1, PRRG1, PRRT2, PRRT3, PRSS16, PRSS23, PRSS53, PRUNE2, PRX, PRXL2A, PRXL2B,
PSAT1, PSMB8, PSMD1, PSME1, PTCH2, PTDSS2, PTK2B, PTMS, PTN, PTPA, PTPDC1, PTPN20, PTPN3, PTPN5, PTPRF, PTPRVP, PTTG1IP, PYGM, QDPR, QKI, QRFPR, QSER1, QSOX1, R3HDM1, RAB40A,
RAB40AL, RAB40B, RAB5B, RAB9B, RABGAP1, RACGAP1, RAD18, RAD21, RAF1, RALBP1, RALY, RAMP1, RAMP3, RANBP17, RAPGEF1, RAPGEF6, RAPGEFL1, RASA4, RASA4B, RASD1, RASD2, RASGEF1B, RASGEF1C, RASGRF2, RASGRP1,
RASGRP2, RASL10A, RASL10B, RBFOX1, RBFOX3, RBM12, RBM20, RBM47, RBMS1, RBP1, RBP4, RBPJ, RC3H1, RC3H2, RCC1, RD3, RDH10, RDH5, RDX, REC8, REEP2, RELCH, REV3L, RFC5, RFLNB,
RFX2, RGL1, RGMB, RGS10, RGS11, RGS12, RGS13, RGS14, RGS16, RGS20, RGS4, RGS7, RGS8, RGSL1, RHBDD1, RHOBTB2, RHOU, RHPN1, RIC8A, RIDA, RILPL1, RIMKLB, RIN1, RING1, RIOK1,
RIT2, RLIM, RNASEH2B, RNASEL, RNF115, RNF130, RNF207, RNF31, ROBO2, ROBO3, RPA3, RPH3A, RPP14, RPP25, RPS6KA2, RRAGD, RREB1, RRM1, RRP15, RSPH1, RSPO2, RSPO3, RSRC1, RTKN2, RTN4,
RTN4R, RTN4RL1, RUBCN, RUFY3, RYR1, S100A1, S100B, S1PR1, S1PR3, SAMD14, SAMD3, SAMD9L, SAMHD1, SAP30L, SARDH, SAT2, SATB1, SAV1, SBF2, SBNO1, SCAPER, SCARA5, SCARF1, SCART1, SCD,
SCG3, SCG5, SCHIP1, SCML4, SCN1B, SCN4B, SCN5A, SCN7A, SCRN1, SCRN3, SCUBE1, SDF2L1, SDF4, SEBOX, SEC14L1, SEC14L2, SEC23B, SEC61A1, SEMA3A, SEMA3E, SEMA3F, SEMA4A, SEMA5B, SEMA6A, SEMA7A,
SENP1, SEPHS1, SEPTIN5, SERF2, SERPINA3, SERPINB6, SERPINE2, SERPINH1, SERTAD2, SERTM1, SETD6, SF3B3, SFMBT2, SFRP1, SFRP5, SFXN5, SGSH, SGSM2, SH2D5, SH3BP1, SH3RF2, SH3YL1, SHISA4, SILC1, SIPA1L1,
SIRPA, SIRPB1, SIRPG, SIRT1, SKAP2, SLAMF8, SLC14A1, SLC16A4, SLC16A6, SLC16A8, SLC17A7, SLC19A3, SLC1A2, SLC1A3, SLC1A6, SLC23A3, SLC25A12, SLC25A18, SLC25A34, SLC25A37, SLC25A41, SLC26A11, SLC27A3, SLC28A1, SLC2A12,
SLC30A2, SLC30A3, SLC38A1, SLC38A3, SLC39A10, SLC39A12, SLC39A2, SLC44A2, SLC45A3, SLC4A11, SLC4A4, SLC6A11, SLC6A15, SLC7A10, SLC7A4, SLC7A8, SLC9A5, SLCO1C1, SLITRK5, SMARCD3, SMC1A, SMIM10L1, SMIM30, SMOC2, SMOX,
SMPD3, SMPD4, SMPDL3A, SMYD4, SNAI3, SNAP25, SND1, SNW1, SNX11, SNX12, SNX27, SNX4, SOCS2, SORBS2, SORCS3, SORT1, SOWAHA, SPA17, SPAG16, SPAG5, SPARCL1, SPCS3, SPHKAP, SPOCK3, SPOP,
SPSB1, SRSF12, SRSF6, SS18L1, SSC5D, SSPOP, SST, SSTR1, SSU72, ST3GAL4, ST6GALNAC4, STAC2, STAC3, STAG2, STAM2, STARD10, STARD3, STARD8, STAT6, STIL, STIM1, STIMATE, STK3, STK32B, STK32C,
STMN2, STMN4, STRN, STX12, STXBP2, SULF1, SUSD2, SUV39H1, SV2A, SYNC, SYNE4, SYNPO, SYNPR, SYT12, SYT7, SYTL1, TADA2B, TAF4B, TAFA1, TAL1, TAMALIN, TAOK3, TARBP1, TATDN2, TBATA,
TBC1D2, TBC1D20, TBC1D22A, TBC1D22B, TBC1D2B, TBCE, TBKBP1, TCAP, TCERG1, TCF12, TCP11L2, TCTN2, TEDDM2P, TEF, TELO2, TESC, TET2, TFR2, TGM3, TGS1, THAP1, THBS2, THEM6, THPO, THRSP,
THSD7A, THSD7B, TIMM22, TIMP4, TJP2, TLCD1, TLCD3B, TLCD4, TLK1, TLL2, TM6SF2, TM7SF3, TM9SF3, TMC3, TMC4, TMCC2, TMCC3, TMCO6, TMEFF2, TMEM114, TMEM116, TMEM132E, TMEM141, TMEM14A, TMEM165,
TMEM176A, TMEM176B, TMEM179, TMEM196, TMEM198, TMEM200B, TMEM200C, TMEM210, TMEM231, TMEM25, TMEM252, TMEM278, TMEM40, TMEM43, TMEM47, TMEM63C, TMEM8B, TMEM91, TMEM97, TMOD3, TMPRSS11A, TMPRSS5, TMPRSS6, TMPRSS7, TMT1A,
TNFRSF13C, TNFRSF4, TNFRSF8, TNNC1, TOB2, TOP3A, TP53, TP53I11, TPH2, TPK1, TPM1, TPPP, TPRG1L, TPRN, TPX2, TRAIP, TRAK2, TRANK1, TRIL, TRIM32, TRIM37, TRIM54, TRIM71, TRIM8, TRIP10,
TRIP12, TRIP4, TRMT2B, TRNAU1AP, TRO, TRPC1, TRPC6, TRPV2, TRUB2, TSKS, TSLIG3C, TSNAX, TSPAN11, TSPAN12, TSPAN33, TSPAN5, TSPAN7, TSPYL5, TST, TTC17, TTC7A, TTC7B, TTC9, TTC9B, TTL,
TTLL11, TTLL3, TTPA, TTYH1, TTYH3, TUBA1A, TUBA1B, TUBA8, TUBB, TUBB2A, TUBB2B, TWF2, TYRO3, TYW5, UBA1, UBE2G2, UBE2QL1, UBLCP1, UBR1, UBTF, UNC13D, USP11, USP2, USP25, USP47,
USP48, VAMP1, VASH1, VASP, VAT1L, VDR, VIP, VPS11, VPS35L, VPS8, VSIG2, VSNL1, VSTM2L, VTCN1, VWA1, VWA5B1, WASHC5, WDR41, WDR59, WDR6, WDR62, WDSUB1, WFDC3, WFS1, WIPF3,
WIZ, WNK4, WNT1, WNT10B, WNT3, WNT7B, WT1, WWC1, XAF1, XPA, XPO6, YAP1, YIPF1, YWHAH, ZBTB39, ZBTB4, ZBTB7C, ZCCHC12, ZCCHC14, ZCCHC18, ZFAND2A, ZFHX4, ZFP28, ZFP92, ZFPM1,
ZFYVE28, ZHX1, ZKSCAN1, ZMAT1, ZMPSTE24, ZMYND10, ZMYND11, ZMYND8, ZNF275, ZNF296, ZNF488, ZNF503, ZNF516, ZNF557, ZNF558, ZNF592, ZNF687, ZNF703, ZNF706, ZNF711, ZNF740, ZNF764, ZSCAN18

Gene set: Differentially Expressed Genes In Cortex Of 10 Mon HD Q175 Mice Vs Q20 PMID26900923
Study: PMID:26900923
